RXRG knockdown 96h MCF7
Homo sapiens, Enrichr library L1000 Kinase and GPCR Perturbations

Set type: genes differentially expressed after knockdown, knockout, mutation or overexpression of the named gene
Resource: https://clue.io/

Up-regulated or higher (300):
ABHD10, ABHD18, ACKR2, ADAM2, ADD2, AHSA1, ALDOAP2, ALOX15B, ARHGEF11, ARSB, ART4, ASMTL-AS1, ATOH1, ATP6V1F, ATPAF2, ATRX, ATXN3L, AVPR1A, BBS9, BLZF1, BPY2, BRD7P3, BSDC1, C3orf18, CA5BP1,
CABP5, CALCR, CCDC15, CCL13, CD1A, CD244, CDKL2, CDKL5, CEBPZ, CELA3B, CHAT, CHORDC1, CNIH1, CNR2, CNTLN, CNTN5, COL19A1, COLEC11, COX7A2, CREG1, CROCC, CRTAC1, CRYGA, CYP11A1, CYP2A7,
CYP2B6, CYRIB, DBT, DDR1-DT, DDX49, DGAT1, DGKI, DLGAP1, DMAC2L, DNAH17, DNAH2, DNAH6, DNAI7, DRC3, DRD3, DTX2, E2F2, ECH1, EDA, EEF1A2, EFCC1, EFNA2, EIF1, ELAC1, ENTPD7,
EOGT, EPB41L4A, EPHA5, ERVMER34-1, ETV3, EWSR1, EXO5, EZH1, F11, FABP2, FAM149B1, FBXO42, FCGR1A, FGF8, FGFR2, FLJ22184, FOXJ1, FSCN3, FUT1, GABRG2, GABRG3, GAD2, GAR1, GDF2, GDNF,
GDPD5, GFRA2, GJA8, GLP2R, GML, GNB1L, GP2, GPLD1, GPR37L1, GPR52, GRIA3, GRIN2A, GRM7, GUCY1B2, HBB, HERC6, HIF3A, HOXA2, HOXB8, HR44, HTR2C, HTR7P1, IBA57, ICAM1, IDH3A,
IFNA21, IFNA4, IGHA1, IGHV5-78, IL17RB, IL18BP, IL1RAPL2, IL33R, ISG20L2, KANK3, KCNJ10, KIF24, KIR2DL1, KIR2DS3, KLF15, KLHL22, KLK15, KPNA5, KRT35, KRTAP2-4, LAMTOR5, LGALS9, LINC00474, LMBR1L, LOC100131298,
LOC399904, LRP6, LRRC23, LRRC3, LRRC47, LZTS1, MAGEB3, MAGEC3, MAMLD1, MASP2, MBL1P, MC2R, MCOLN1, ME3, MED17, MED25, MGAT3, MMP27, MRPS22, MTHFSD, MTMR8, MTNR1A, MUSK, MYEF2, MYH14,
MYO3A, MYO5A, MYO7B, NARF, NCR2, NINL, NOS2, NPHP1, NTN1, ONECUT2, OPRM1, OR1A1, OR1G1, OR2H2, OR52A1, OR7E19P, OTUD7B, P2RY4, PACC1, PARP6, PAX4, PCDH11X, PCDHB6, PCDHGA1, PDE10A,
PI4K2A, PKNOX2, PLAC1, PMAIP1, POU3F3, PPP2R5A, PPP6C, PRKN, PRSS23, PTGDR, PYGO1, RADX, RALGPS2, RARS2, RASAL2, RBM26, RCVRN, RGR, RGS14, RHCE, RIMS1, RIPPLY3, RNF19A, RNGTT, RPL13P5,
RPL28, RPL7, RPL7A, RPS15, RPS19, RREB1, RXFP3, SCARB1, SCO2, SHANK2, SHISAL1, SHOX, SLC17A9, SLC1A7, SLC49A3, SLC9A3, SNRPG, SP140L, SP3P, SPP1, SRPK3, SS18L1, ST8SIA2, STATH, STN1,
STRADA, SYT5, TAAR3P, TACR1, TACR3, TAF1A, TAF2, TAS2R7, TAS2R8, TBC1D29P, TCP10L3, TEX41, TFAP2C, TGFB2, TLR4, TNFSF11, TNFSF15, TREM1, TRHR, TRIM28, TSC22D3, TSGA10, TTC22, TUB, TUBGCP2,
TXNRD3, UBB, UGGT2, ULK4, UNC5C, UNC93A, UTP25, VENTXP1, VPS53, WASHC4, WASHC5, WNT1, WNT4, XIAP, ZC3H3, ZFP37, ZMYM1, ZMYM5, ZNF175, ZNF286A, ZNF391, ZNF451, ZNF471, ZNF550, ZNF613

Down-regulated or lower (300):
AASS, ABCB6, ABL2, ACAD10, ACR, ACTR1B, ADGRB1, ADGRF1, AGL, ALPK1, ANKRD2, ARHGAP1, ARID5A, ASIP, ATAD3A, ATAD5, ATP8A1, AUNIP, AVP, B4GALT7, BAZ2A, BCL7C, BCR, BICD2, BLTP1,
BNIP3, BORA, BRCA1, BTD, C9orf40, CACNA1A, CACNA1F, CACNG5, CAMK2A, CATSPERG, CAVIN1, CBR1, CCDC186, CCDC22, CCDC40, CCN1, CDK2AP2, CDK4, CEND1, CGRRF1, CHMP1A, CHRNA2, CHRNA6, CIAO1, CIC,
CIZ1, CLASP1, CLPB, CLTA, CNNM3, COA1, COL7A1, CPSF1, CRBN, CSK, CXCR5, CYB561D2, CYP2D6, DAZAP1, DCHS2, DCP2, DCTD, DGKQ, DHX15, DMXL1, DPF1, DPH2, DPY19L1, DRD4, DRICH1,
DTNB, ELF2, EML3, ERCC6L, ERGIC2, EXOC5, EXOSC4, EXTL3, F7, FAM111A, FAM120C, FARSA, FBP2, FGF6, FGGY, FKBP6, FOLH1, FOXH1, FOXP3, FRMD8, FSTL4, FUT7, GABARAP, GADD45GIP1, GALK1,
GNG3, GOLGA2P5, GPATCH4, GPR45, GPT, GRIN1, GRWD1, GSTCD, GTF3C5, GUCA1B, H1-1, H2AJ, H2BC14, H2BC3, HIC1, HIF1AN, HOXB3, HSD17B11, HTN3, IARS2, IGHG1, IKZF2, IL21R, ILK, INTS11,
IPPK, ITGB3, ITPA, JAK3, KAT2A, KCNF1, KCNQ4, KHDC4, KMT2A, KYAT1, LARP4B, LBR, LCMT2, LOC441601, LRRN2, MAFK, MALT1, MAN1B1, MAP2K2, MAPK8IP2, MARCHF7, MAX, MBD3, MCCC2, METRN,
MGRN1, MIS18A, MOS, MPIG6B, MPP2, MRM1, MRPS16, MSC, MTHFR, MVK, N4BP3, NASP, NCKIPSD, NELFA, NFKBIL1, NFYB, NKX2-2, NOL10, NPAT, NR4A1, NR6A1, NTN3, NUP188, NUP205, OGFR,
OGG1, OPRD1, OR5I1, OR7A17, OSGEPL1, OSM, PA2G4, PAGE4, PCDHA3, PCLAF, PDCD1, PDE1B, PDGFB, PDLIM7, PER1, PIK3R2, PKD2L1, PKDREJ, PMS2P1, PMS2P3, POLD1, POLDIP3, POU3F4, PPP1R12B, PRR7,
PRRX1, PSD4, PSEN1, PSMC5, PSMD2, PSPN, PTDSS2, PTPN6, PVT1, PWP2, QSER1, RAB28, RAD23A, RAD9A, RAX, RBM38, RBX1, RECQL4, RECQL5, RERE, RIF1, RITA1, RMI1, RNF216, RPS10,
RPS15A, RPS18, RRP1B, RUSF1, RXRB, SAC3D1, SARDH, SENP6, SIRT6, SLC11A2, SLC12A3, SLC13A3, SLC16A8, SLC19A1, SLC22A14, SLC22A3, SLC24A2, SLC50A1, SLC66A3, SLC6A5, SMARCAL1, SMG6, SMO, SNORA21, SNU13,
SORBS3, SP140, SPEG, SPMAP2, SSRP1, ST8SIA4, SZRD1, TAFAZZIN, TAOK3, TARBP2, TBC1D13, TCIM, TCP1, TEC, TG, TIA1, TIMM8A, TLN2, TMEFF1, TMEM115, TMPRSS5, TOE1, TONSL, TPRA1, TRIM33,
TRIM66, TRRAP, TUBG2, TUSC3, UBE2D1, UBE2E1, UBE3B, UBOX5, UGT2B28, URM1, USP39, VDAC1, VRK1, VWA7, WASHC3, WDR4, XRCC1, ZBTB32, ZFPL1, ZMYM3, ZNF280A, ZNF318, ZNF592, ZNF701, ZZZ3
